Gene set: Bronchoscopy Procedures Follow Premalignant GSE79210 1
Species: Homo sapiens
Database: Enrichr library RNAseq Automatic GEO Signatures Human
Study: GSE79210
Set type: genes differentially expressed between conditions of a GEO RNA-seq study

Up-regulated or higher (250):
AARSD1, AC012314.1, AC012314.2, AC012314.3, AC012314.4, AC012314.5, AC012314.6, AC104534.3, ACADS, AKR1B1, AL513523.1, AL513523.2, ANAPC11, ANKDD1A, ANKRD19P, ARL6IP4, ARMC7, ATOX1, ATP5F1E, ATP5ME, ATP5MJ, ATP6AP1, B4GALT7, BAD, BBLN,
BCAT2, BCL7C, BEST3, BFSP1, BOLA2B, BORCS6, BSG, BZW2, C11orf98, C12orf57, C16orf86, C19orf33, C1orf50, C9orf152, CALR3, CAMLG, CCDC124, CCDC188, CEBPA, CFAP119, CH507-9B2.3, CHCHD10, CLN6, CNFN, COA8,
COPS9, COQ4, COX20, COX7A1, CPTP, CRIP3, CRYGS, CTD-2369P2.12, CTXN1, CUTA, CYP4F25P, DCTPP1, DEAF1, DERL3, DEXI, DLG4, DMBX1, DUX4L50, DYNC2I2, DYRK1B, ECRG4, ERCC1, ERP29, ETFB, FAH,
FAM174B, FAM174C, FAM209B, FAM219B, FAM27E3, FAM3B, FAM50A, FBXL15, FDX2, FKBP2, FNDC10, FTH1, FTL, GATD1, GEMIN7, GLRX5, GP1BB, GPI, GPX1, GSTA7P, GTF3A, HCFC1R1, HSFX2, IDNK, IPO13,
IPO5P1, ISOC2, ISY1, ITPA, JOSD2, LAGE3, LAMP1, LAMTOR2, LAYN, LRRC45, MAP1LC3A, MARCHF2, MCRIP2, MEP1A, METTL26, MICOS10, MLST8, MMP24OS, MPND, MROH1, MRPL12, MRPL27, MRPL41, MRPL52, MRPS34,
MSH5-SAPCD1, MSRA, MSRB2, MTLN, MUC12, MYL5, MYOZ1, MZT2A, NAA10, NAA38, NBL1, NCBP2AS2, NCOR1P1, NDUFA13, NDUFAF8, NDUFB10, NDUFB2, NDUFS6, NDUFS8, NME1, NME3, NMRAL1, NOP53, NPM3, NT5C,
OGFOD2, ORAI3, OVOL2, OXLD1, PCP2, PET100, PHPT1, PI16, PIGZ, PLEKHJ1, PMVK, POLR2L, PPP1R14D, PRAF2, PRDX2, PRKAR1B, PSMG4, PSPN, PTDSS2, REEP1, REX1BD, RHPN1, RNFT2, ROMO1, RP11-235E17.2,
RP11-326A19.5, RP11-34P13.15, RP3-382I10.7, RPL35, RPL36, RPL36AL, RPL3L, RPL41P2, RPL7P9, RPS15, RPS23, RPS23P6, RPS28P7, RPS9, RUNDC3B, SCAND1, SDHAF1, SDHAF2, SEC11A, SELENOO, SERPINF2, SETD6, SF3B5, SIGIRR, SLC27A5,
SLC48A1, SMARCA4, SMIM20, SMIM22, SNF8, SS18L2, SSC4D, STON2, STUB1, STX8, SULT1A2, SURF1, SURF2, SWI5, SYT3, TALDO1, TECR, TECRP1, TEN1, TFPT, THAP3, TIMM13, TKT, TMCO5A, TNNI3,
TNNT1, TPRN, TPRXL, TRAPPC1, TRAPPC6A, TREM2, TRIM64B, TUBA4B, TXNRD2, UBA52, UBL4A, UCP2, UQCC3, UQCR11, UQCRQ, VEGFB, XXCOS-LUCA11.5, ZACN, ZNF205, ZNF524, ZNF581, ZNF587B, ZNF688, ZNF784, ZSCAN1

Down-regulated or lower (250):
AC010547.9, ACER2, ACTBL2, AFF4, AHR, ALG11, ANKIB1, ANKRD12, ANKRD18EP, ANKRD36, ANKRD40, APAF1, ARFGEF2, ARHGAP12, ARHGAP32, ARID4A, ATF1, ATG16L1, ATL2, ATRX, ATXN1L, ATXN7, BAZ2B, BBX, BCL2L11,
BDP1, BHLHE40, BLTP1, BLZF1, BOD1L1, BRD10, C4A, C4B, CALCOCO1, CASP8AP2, CCDC186, CCNJ, CCNT2, CD2AP, CD55, CDK17, CEP135, CEP350, CH17-64J14.4, CH507-42P11.8, CHD1, CHD2, CHD9, CPEB2, CPEB3,
CPEB4, CSRNP2, CTD-3138B18.4, CTDSPL2, DICER1, DMXL1, DMXL2, DOCK4, DOP1A, DPYD, DUSP5, DYRK1A, ELF1, EP300, EPG5, ERCC6L2, ETS2, FAS, FAT1, FBXW11, FGFR1OP2, FHIP1A, FMR1, FNDC3A, FOS,
FRS2, GSTCD, GTF2A1, HELZ, HIVEP1, HIVEP2, HMGB2, HNF4G, ICE1, IFFO2, IGLC3, INO80, IRS2, ITSN2, JAK2, JMJD1C, KAT6A, KDM3B, KDM5A, KDM7A, KDR, KIAA0040, KIF13A, KIF26B, KMT2E,
LARP4, LATS1, LDLR, LEMD3, LHX4, LIF, LIFR, LMO7, LRIF1, LYSMD3, MAP3K1, MAP3K2, MBOAT1, MBTPS2, MED13, MEIS3P2, MERTK, MEX3C, MIER3, MTMR1, MUC5B, NAB1, NBEAL1, NCK1, NCOA2,
NCOA3, NCOA7, NEK7, NFYA, NGDN, NOL6, NPAT, NUDCD1, NUP160, NUP58, OTUD4, PALM2AKAP2, PCDHAC2, PCDHGC4, PCLO, PER2, PHC3, PHF2, PIGA, PIGO, PIKFYVE, PKD1P1, PLK2, PLSCR4, PNPLA8,
POGK, POLK, POMK, PRKD3, PRLR, PSMC1P1, RAB11FIP2, RAB37, RAB3GAP2, RALGAPA1, RAPGEF6, RARRES1, RASA2, RASSF9, RB1, RBMXL1, RC3H2, RDX, REEP3, REL, RFX5, RGPD8, RICTOR, RIF1, RNF123,
RNF19A, RORA, RP11-274B21.1, RP11-544M22.13, RP11-73B2.6, RSBN1, RTTN, SACK1B, SBF2, SCYL2, SDE2, SERINC1, SETBP1, SETD2, SF3B1, SIRT1, SLC30A1, SLC34A2, SLC4A7, SLCO2A1, SMAD1, SMARCAD1, SMG1, SOX9, SP6,
SPEN, SPNS2, SPOPL, SRFBP1, STARD4, STEAP4, STRN, STRN3, STX17, SWAP70, SYNRG, TAF1, TAF2, TANC1, TAOK1, TBK1, TCF12, TCF20, TCIM, TDRKH, TENT5A, TMEM45A, TNFAIP3, TNKS2, TRAPPC10,
TRIM23, TSSK5P, UBR2, USF3, USP25, USP32, USP37, UTRN, UVRAG, VPS50, WASHC4, WDFY3, YTHDC2, ZBED6, ZBTB11, ZDHHC17, ZMYM4, ZMYND11, ZNF217, ZNF236, ZNF292, ZNF800, ZSCAN25, ZSWIM6, ZXDB
